Organism: Homo sapiens
Source: Harmonizome dataset Tahoe Therapeutics Tahoe 100M Perturbation Atlas
Set type: drug perturbation
Association: gene-drug perturbation associations by differential expression of gene following drug perturbation
Measurement: gene expression by RNA-seq

Increased expression (100):
HNRNPA2B1, HSP90AB1, ANXA1, SCD, ITGB1, NAP1L1, HNRNPU, HNRNPH1, HSP90B1, DST, EEF2, ERRFI1, ECT2, PTMA, NPM1, ROBO2, CALR, ENO1, KDM3A, HNRNPA1, PSMD2, MARCHF6, AHNAK, MED13L, FUS,
HSP90AA1, RERE, YWHAE, TPT1, CANX, EGLN1, EIF4G1, GANAB, PDK4, RPL11, EIF4B, USP53, IFIH1, ASPH, BCHE, SERPINB2, ERO1A, EZR, RPL23, DNAJC5, TBL1XR1, HNRNPH3, SYNCRIP, TFG, PRKDC,
NAMPT, CARD16, GNL3, PDGFC, USP9X, MYH9, EIF4A2, HSPA5, CHD1, CSDE1, PCBP2, SF3B2, MYL6, NCKAP1, LMO7, EEF1A1, HSPA9, NDUFV2, DIP2B, ARRDC3, PGK1, TM4SF1, TRA2A, FMNL2, EIF1,
HNRNPK, FAT1, RBM39, VCAN, PLK2, HNRNPR, PTK2, PDE4D, CUBN, FNDC3B, HIF1A, ALDH1A1, HNRNPD, ANXA2, RSL1D1, YWHAG, PARD3, DYNC1H1, BIRC2, CLDN1, XPOT, DSCAM, RPL12, DHX15, CCDC47

Decreased expression (100):
- GAPDH (glyceraldehyde-3-phosphate dehydrogenase)
- VIM (vimentin)
- AREG (amphiregulin)
- ACTG1 (actin gamma 1)
- RPS2 (ribosomal protein S2)
- SEMA3A (semaphorin 3A)
- PCDH7 (protocadherin 7)
- TEAD1 (TEA domain transcription factor 1)
- SEMA3C (semaphorin 3C)
- RAB7A (RAB7A, member RAS oncogene family)
- CCN2 (cellular communication network factor 2)
- ZBTB20 (zinc finger and BTB domain containing 20)
- ZSWIM6 (zinc finger SWIM-type containing 6)
- STARD4 (StAR related lipid transfer domain containing 4)
- FTL (ferritin light chain)
- MARCHF4 (membrane associated ring-CH-type finger 4)
- SLC2A3 (solute carrier family 2 member 3)
- EGR1 (early growth response 1)
- ANKRD17 (ankyrin repeat domain 17)
- SLC38A2 (solute carrier family 38 member 2)
- TUBA1B (tubulin alpha 1b)
- ATP11A (ATPase phospholipid transporting 11A)
- EXOC6B (exocyst complex component 6B)
- NFAT5 (nuclear factor of activated T cells 5)
- EDN1 (endothelin 1)
- AKAP9 (A-kinase anchoring protein 9)
- PACS1 (phosphofurin acidic cluster sorting protein 1)
- CCND1 (cyclin D1)
- CCDC88A (coiled-coil and HOOK domain protein 88A)
- DLC1 (DLC1 Rho GTPase activating protein)
- HMGA2 (high mobility group AT-hook 2)
- PHLDA1 (pleckstrin homology like domain family A member 1)
- BPTF (bromodomain PHD finger transcription factor)
- ZNF804A (zinc finger protein 804A)
- PFN1 (profilin 1)
- ACTR2 (actin related protein 2)
- NIPBL (NIPBL cohesin loading factor)
- ATP5F1B (ATP synthase F1 subunit beta)
- PHACTR4 (phosphatase and actin regulator 4)
- POTEF (POTE ankyrin domain family member F)
- ASH1L (ASH1 like histone lysine methyltransferase)
- ANKS1B (ankyrin repeat and sterile alpha motif domain containing 1B)
- KTN1 (kinectin 1)
- EHBP1 (EH domain binding protein 1)
- PPDPF (pancreatic progenitor cell differentiation and proliferation factor)
- GOLGB1 (golgin B1)
- ANKHD1 (ankyrin repeat and KH domain containing 1)
- LOC102724023 (glutamine amidotransferase class 1 domain containing 3B)
- DUSP6 (dual specificity phosphatase 6)
- MYADM (myeloid associated differentiation marker)
- DCAF7 (DDB1 and CUL4 associated factor 7)
- UBXN4 (UBX domain protein 4)
- ANKRD12 (ankyrin repeat domain 12)
- ERBB4 (erb-b2 receptor tyrosine kinase 4)
- MBD5 (methyl-CpG binding domain protein 5)
- GNAS (GNAS complex locus)
- SLC7A11 (solute carrier family 7 member 11)
- C6orf62 (chromosome 6 open reading frame 62)
- ZNF638 (zinc finger protein 638)
- YBX3 (Y-box binding protein 3)
- MYPN (myopalladin)
- RABGAP1L (RAB GTPase activating protein 1 like)
- SMAD5 (SMAD family member 5)
- PNRC1 (proline rich nuclear receptor coactivator 1)
- RANBP17 (RAN binding protein 17)
- GOLGA4 (golgin A4)
- BRD4 (bromodomain containing 4)
- DPYD (dihydropyrimidine dehydrogenase)
- WDPCP (WD repeat containing planar cell polarity effector)
- PIBF1 (progesterone immunomodulatory binding factor 1)
- ERBIN (erbb2 interacting protein)
- ROCK2 (Rho associated coiled-coil containing protein kinase 2)
- NBEAL1 (neurobeachin like 1)
- SCLT1 (sodium channel and clathrin linker 1)
- RTN3 (reticulon 3)
- RPL28 (ribosomal protein L28)
- MYO9A (myosin IXA)
- SOS1 (SOS Ras/Rac guanine nucleotide exchange factor 1)
- TASOR2 (transcription activation suppressor family member 2)
- EFCAB14 (EF-hand calcium binding domain 14)
- GNB4 (G protein subunit beta 4)
- S100A6 (S100 calcium binding protein A6)
- RAB10 (RAB10, member RAS oncogene family)
- NABP1 (nucleic acid binding protein 1)
- NCOA1 (nuclear receptor coactivator 1)
- PPIP5K2 (diphosphoinositol pentakisphosphate kinase 2)
- KDM2A (lysine demethylase 2A)
- NUP98 (nucleoporin 98 and 96 precursor)
- SERTAD2 (SERTA domain containing 2)
- RC3H1 (ring finger and CCCH-type domains 1)
- KLF12 (KLF transcription factor 12)
- MBNL1 (muscleblind like splicing regulator 1)
- UBE2D2 (ubiquitin conjugating enzyme E2 D2)
- DLGAP1 (DLG associated protein 1)
- SSH2 (slingshot protein phosphatase 2)
- ARIH1 (ariadne RBR E3 ubiquitin protein ligase 1)
- RPS21 (ribosomal protein S21)
- ATXN2 (ataxin 2)
- PRKN (parkin RBR E3 ubiquitin protein ligase)
- NPHP3 (nephrocystin 3)

Gene list: Ligustrazine_A-427
Ligustrazine perturbation in A-427 cell line (Tahoe Therapeutics)
